Organism: Homo sapiens
Source: Harmonizome dataset Carcinogenome Chemical Perturbation Carcinogenicity Signatures
Set type: small molecule perturbation
Association: gene-small molecule perturbation associations by differential expression of gene following small molecule perturbation
Measurement: gene expression by L1000 assay

Increased expression (16):
- KLHL21 (kelch like family member 21)
- CXCR4 (C-X-C motif chemokine receptor 4)
- FGFR4 (fibroblast growth factor receptor 4)
- ACAA1 (acetyl-CoA acyltransferase 1)
- HSD17B11 (hydroxysteroid 17-beta dehydrogenase 11)
- PECR (peroxisomal trans-2-enoyl-CoA reductase)
- CCNF (cyclin F)
- CDK8 (cyclin dependent kinase 8)
- HOXA5 (homeobox A5)
- NOTCH1 (notch receptor 1)
- GLDC (glycine decarboxylase)
- PPIP5K2 (diphosphoinositol pentakisphosphate kinase 2)
- CCNA1 (cyclin A1)
- STXBP3 (syntaxin binding protein 3)
- HIGD1A (HIG1 hypoxia inducible domain family member 1A)
- STAMBP (STAM binding protein)

Decreased expression (21):
STXBP2, KIF20A, YME1L1, LYPLA1, NUSAP1, SGK1, FPGS, BASP1, CIAPIN1, WAC, GGT5, SIL1, FAIM, NEIL1, INTS5, ZNF768, CDH15, SEMA6C, OR51E2, GRINA, MTHFSD

Gene list: CRCGN015_MCF10A.TP53.M_24H:H20
estradiol 34.78 um perturbation at 24 h in MCF10A.TP53.M (Carcinogenome)
